# GSE196117 6 V 0 CLARITHROMYCIN HUMAN

Organism: Homo sapiens
Source: Enrichr library RummaGEO DrugPerturbations 2025
Set type: genes differentially expressed after treatment with a drug or compound
Resource: https://rummageo.com/

Up-regulated or higher (1078):
ABHD12B, ABHD13, ABI1, ACAP2, ACOT13, ACOXL, ACSL1, ACSL3, ACSL4, ACSS3, ACTR2, ACTR3, ADAM10, ADAM17, ADAM9, ADAMTS2, ADGB, ADGRE1, ADM, AFTPH, AGFG1, AGO4, AGTPBP1, AGTRAP, AHCTF1,
AIM2, AKIRIN1, AKIRIN2, AKTIP, ALPK1, ALPK3, AMN1, ANKRD12, ANLN, ANXA3, AOX1, AP3B1, AP3S1, AP3S2, APAF1, APBB1IP, APBB2, APH1B, AQP9, ARF4, ARFGAP3, ARFGEF1, ARHGAP19, ARHGEF40, ARID4A,
ARID4B, ARID5A, ARL3, ARL6IP6, ARLN, ARMC8, ARMH2, ARPC2, ARSD, ASAH1, ASAP1, ASH1L, ASPH, ASPM, ATF6, ATF7, ATG2B, ATG3, ATG5, ATL3, ATP11B, ATP13A3, ATP5F1E, ATP5MJ, ATP6V0E1,
ATP6V1A, ATP6V1C1, ATP6V1E1, ATP7A, AZIN1, AZIN2, B2M, B3GNT2, B4GALNT2, BAMBI, BAZ1A, BCAT1, BCL10, BCL11B, BCL2A1, BCL2L11, BCL6, BLOC1S2, BLTP3B, BNIP2, BRAF, BRCA1, BRIP1, BROX, BRWD3,
BZW1, C11orf91, C1GALT1C1, C21orf91, C2orf69, C6orf62, C9orf57, C9orf72, CA12, CAB39, CALB1, CALM2, CAPN13, CAPNS2, CAPZA1, CAPZA2, CARD16, CARD6, CASP1, CASP3, CASP4, CASP5, CC2D2A, CC2D2B, CCDC126,
CCDC158, CCDC17, CCDC175, CCDC62, CCDC71L, CCIN, CCM2, CCNE2, CCNG2, CCNYL1, CCZ1B, CD164, CD177, CD274, CD53, CD55, CD58, CD59, CDC14C, CDC42EP3, CDC50A, CDC6, CDCA2, CDK19, CDKN3,
CDS2, CEACAM4, CEBPD, CEBPZOS, CEMIP2, CENPA, CENPE, CEP170, CEP83, CERT1, CFAP299, CFAP73, CFLAR, CGAS, CGGBP1, CHD1, CHD7, CHEK1, CHIC2, CHMP5, CHPT1, CHSY1, CHUK, CKLF, CKLF-CMTM1,
CLASP1, CLDN12, CLEC1B, CLEC4D, CLEC4E, CLIC1, CLIP1, CLMP, CLPS, CLRN1, CLTC, CMTM1, CMTM6, CNBP, CNEP1R1, CNIH4, CNOT8, CNTLN, CNTNAP3B, COL4A2, COLEC11, COMMD3, COPB1, COQ10B, COQ2,
COQ7, COX7A2, COX7B, CPEB3, CPEB4, CPSF2, CR1, CRB1, CREB5, CREBRF, CRISPLD2, CSF3R, CSGALNACT1, CSGALNACT2, CSNK1A1, CST7, CTBS, CUL3, CUL4B, CYB5R4, CYBC1, CYBRD1, CYP1B1, CYRIB, CYSTM1,
CYTIP, CYYR1, DAAM2, DACH1, DAND5, DCAF4L1, DCP2, DCPS, DDAH2, DDIT3, DDX3X, DDX59, DDX60L, DEGS1, DENND10, DEPDC1B, DERL2, DHRS13, DHRS9, DHX40, DICER1, DIP2B, DIPK2B, DLC1, DMAP1,
DMXL2, DNAH14, DNAH17, DNAI7, DNAJC25-GNG10, DNAJC3, DOK3, DPH3, DPYD, DRAM1, DSE, DYNLT1, DYRK1A, E2F3, EBLN2, ECHDC3, EGLN1, EIF4E3, EMB, EMILIN2, ENTPD1, EP300, EPAS1, EPC2, EPCAM,
ERGIC2, ERI1, ERLIN1, ETFBKMT, ETS2, EVI2A, EVI2B, EVI5, EXOC6, EXT1, FAM133B, FAM194C, FAM53C, FAM8A1, FANCL, FAR1, FAR2, FASN, FBXL3, FBXL4, FBXL5, FBXO11, FBXO30, FBXO33, FBXO40,
FCER1G, FCGR1A, FCGR2A, FEM1C, FEZ2, FGD4, FGFR1OP2, FHIP2A, FKBP5, FKBP9, FLOT1, FLOT2, FLT1, FNDC3B, FNIP1, FOSL2, FOXD4L5, FOXN2, FPR2, GADD45A, GADD45B, GALNT14, GALNT15, GARIN1A, GAS7,
GASK1A, GCA, GCLM, GDPD3, GGH, GGNBP2, GIT2, GJD3, GK, GK3, GLRX, GLT1D1, GMFG, GMNN, GMPR2, GNA13, GNAI3, GNAQ, GNG10, GNG5, GNS, GOLGA7, GOLM2, GPBP1L1, GPCPD1,
GPR160, GPR27, GPSM2, GRB10, GRB14, GSK3B, GSKIP, GSTO2, GTF2B, GTPBP1, GYG1, H2AZ1, H3-3B, HADHB, HAT1, HAUS4, HBP1, HDAC4, HEBP2, HECA, HEPACAM, HEPH, HHEX, HIF1A, HIGD1A,
HIPK1, HIPK3, HLX, HMGB1, HMGB2, HMGCR, HNRNPLL, HOMER2, HOOK3, HPGD, HPN, HPSE, HRH2, HS2ST1, HSD17B12, HSDL2, HSPA1L, HSPBAP1, HSPE1-MOB4, HTATIP2, HYCC2, IDI1, IER3, IFI16, IFITM1,
IFNAR1, IFNGR1, IFNGR2, IFT56, IGSF10, IL10RB, IL13RA1, IL17RA, IL18R1, IL18RAP, IL1R1, IL1R2, IL1RAP, IL1RN, IL4R, IMPA2, INHBB, INSIG2, INTS6, IPMK, IRAK3, IRAK4, IRF2BPL, IRS2, ITFG1,
ITPR2, JAK2, JAK3, JMJD1C, KANSL1L, KBTBD2, KCMF1, KCNE1, KCNH7, KCNJ2, KCNMA1, KCNS2, KCTD9, KDM6A, KDM7A, KGD4, KIAA0040, KIAA0232, KIDINS220, KIF1B, KIF5B, KLF17, KLF9, KLHDC10, KLHL2,
KLHL24, KLHL8, KLLN, KMT2E, KMT5B, KNL1, KNTC1, KREMEN1, LAMB1, LAMP2, LAMTOR3, LASP1NB, LATS2, LCOR, LCT, LDHD, LEMD3, LEPROT, LHFPL6, LILRA5, LILRA6, LIMK2, LIN54, LIN7A, LMBR1,
LMNB1, LNPK, LOC102724560, LOXL1, LPAR4, LPGAT1, LRG1, LRPAP1, LRRC37B, LRRC9, LRRFIP2, LRRK2, LSMEM1, LY6G6F, LY96, LYPLA1, LYRM1, LYSMD3, MACIR, MAD2L1BP, MAN1A1, MANSC1, MAP1LC3B, MAP2K6, MAP3K2,
MAP3K20, MAPK1, MAPK14, MARCHF5, MARCHF7, MARK3, MBOAT2, MCC, MCEMP1, MCL1, MCMBP, MCTP1, MCTP2, MED12L, MED13, MEF2A, MEMO1, MFF, MFSD1, MFSD11, MGAM, MGAM2, MIA3, MIER1, MINDY3,
MINDY4B, MIOX, MKLN1, MKNK1, MLLT1, MMADHC, MMGT1, MMP2, MMP28, MOB1A, MOSPD2, MS4A6A, MS4A6E, MSL3, MSRB3, MTMR6, MTPN, MXD1, MYBPC1, MYBPC3, MYD88, MYL12A, MYL12B, MYLIP, NAA50,
NABP1, NAIP, NAMPT, NANOS3, NAPG, NCAPG, NCSTN, NDRG1, NDUFB3, NECAB1, NEIL3, NEK7, NEUROD1, NF1, NFAT5, NFE2L2, NFIL3, NFKB1, NFKBIA, NFKBIZ, NHLH1, NIBAN1, NIPBL, NKX2-6, NLRC4,
NLRP11, NMI, NOP10, NOTCH2, NOTCH3, NOXRED1, NPEPPS, NPFF, NQO2, NRAS, NRBF2, NRDC, NRIP1, NSUN7, NT5C2, NT5C3A, NTSR1, NUDT16, NUDT19, NUMB, NUP153, NYX, OIT3, OLAH, OOSP1,
OOSP3, OR2G6, OR2V2, OR56A1, OR56A4, OR56B4, OR5AS1, OR5H14, OR8D4, OSBPL11, OSBPL1A, OSBPL8, OSBPL9, OSER1, OTULINL, P4HA2, PAFAH1B2, PAIP2, PAN3, PANK3, PAPLN, PAPOLA, PARP9, PARPBP, PAWR,
PCMT1, PCMTD1, PCMTD2, PCNX1, PDCD10, PDS5B, PECR, PFDN1, PFKFB2, PFKFB3, PGAP2, PGM2, PHC3, PHF20L1, PHF21A, PHF7, PHIP, PHTF1, PIAS2, PICALM, PIGF, PIGU, PIK3C3, PIK3CA, PIK3CB,
PIKFYVE, PIM3, PIP4P2, PIP5K1A, PJA2, PKNOX1, PLEKHF2, PLG, PLGLB2, PLGRKT, PLIN4, PLIN5, PLSCR1, PLXDC2, PLXNC1, PMEPA1, PNPLA8, POC1B, POC1B-GALNT4, POLI, POMP, PPA2, PPARG, PPIP5K2, PPP1CB,
PPP1R12A, PPP1R3B, PPP1R3D, PPP2CA, PPP2R2A, PPP2R3C, PPP3R1, PPP4R2, PPP6R3, PRCP, PRKAG1, PRKCSH, PRL, PROC, PRPF40A, PRPH2, PRSS12, PRSS27, PSG2, PSMB1, PSMC6, PSMD6, PSPC1, PSTPIP2, PTAR1,
PTBP2, PTBP3, PTEN, PTPN12, PTPRC, PTPRJ, PTTG1IP, PXYLP1, PYGM, QTMAN, RAB10, RAB11A, RAB18, RAB1A, RAB20, RAB21, RAB27A, RAB2A, RAB31, RAB32, RAB33B, RAB43, RAB5A, RAB5IF, RAB6A,
RAB7A, RAB8B, RABGEF1, RAD23B, RALB, RALGAPA2, RALYL, RANBP17, RANBP9, RAP1A, RASA2, RASSF2, RB1, RB1CC1, RBM39, RBM47, RBM7, RBMS1, RBMXL1, RBPJ, RC3H1, RCOR2, RD3L, REL, RFESD,
RGL4, RGS18, RHOT1, RIC1, RIMOC1, RIPOR2, RLF, RLIM, RMI2, RNASEH2A, RNF103, RNF103-CHMP3, RNF111, RNF113B, RNF13, RNF135, RNF138, RNF141, RNF144B, RNF146, RNF175, RNF24, RNFT1, RNPC3, ROBO1,
ROCK1, ROCK2, ROM1, ROPN1L, RPL17-C18orf32, RPS6KA3, RRAGD, RSBN1, RSL24D1, RSPO3, RTBDN, RTN3, RTN4, RWDD4, S100A12, S100A8, S100A9, S100P, SAMD15, SAMSN1, SAMTOR, SAP30L, SBNO1, SCAF1, SCD5,
SCYL2, SDCBP, SDCCAG8, SEC24B, SEL1L, SELENOF, SELENOT, SELL, SEPTIN14, SERINC1, SERINC3, SERP1, SERPINA1, SERPINA9, SERPINB1, SESTD1, SF3B6, SFT2D1, SGMS2, SGTB, SH2D4A, SH3GLB1, SH3PXD2B, SHKBP1, SHOC1,
SHOC2, SHROOM2, SIPA1L2, SIRPA, SKIL, SLC10A2, SLC12A6, SLC12A9, SLC22A15, SLC22A4, SLC25A24, SLC25A37, SLC25A44, SLC26A8, SLC28A1, SLC2A3, SLC36A1, SLC38A1, SLC38A2, SLC40A1, SLC44A1, SLC49A4, SLC6A11, SLC8A1, SLC9A8,
SLC9D1, SLF1, SLMAP, SMARCD3, SMG7, SNRPG, SNX10, SNX13, SNX16, SNX27, SNX6, SOCS3, SOCS5, SOD2, SORL1, SORT1, SOS2, SP100, SP3, SPAG6, SPAST, SPINK7, SPOPL, SPRY3, SPTLC1,
SPTLC2, SRGN, SRPK1, SRXN1, SSH1, SSH2, ST20-MTHFS, ST3GAL2, ST3GAL4, ST3GAL6, ST6GALNAC3, ST7L, ST8SIA4, STAG2, STAM, STAT3, STAT5B, STAU2, STEAP4, STK17A, STK17B, STK24, STRN3, STX11, STX12,
STX6, STX7, STXBP3, STXBP5, SUB1, SULT1B1, SUMO1, SUPT20HL1, SWT1, SYCP2, SYCP3, TAAR1, TAB2, TAB3, TAFA2, TANK, TAOK1, TAS2R40, TBC1D15, TBC1D23, TBC1D5, TBK1, TBKBP1, TDP2, TDRD9,
TECPR2, TENT2, TET2, TEX11, TG, TGFA, TGFBR1, THAP5, THBS3, TIFA, TIMP1, TIMP2, TIPRL, TLK1, TLR1, TLR10, TLR2, TLR4, TLR5, TLR6, TLR8, TMA7, TMBIM4, TMED8, TMEM119,
TMEM121B, TMEM144, TMEM165, TMEM167A, TMEM167B, TMEM185B, TMEM260, TMEM33, TMEM41B, TMEM50A, TMEM59, TMEM60, TMEM70, TMF1, TMLHE, TMX4, TNFAIP3, TNFSF10, TNFSF13B, TNPO1, TOR1AIP1, TP53INP1, TPGS1, TPK1, TPR,
TPST1, TRAPPC6B, TRAPPC8, TREM2, TRIM22, TRIM25, TRIP12, TRMT1L, TSPO, TTK, TXN2, TXNDC17, TXNDC9, TXNL1, TXNL4B, TYW5, U2AF1, UBA3, UBE2A, UBE2B, UBE2D1, UBE2D3, UBE2F, UBE2G1, UBE2J1,
UBE2K, UBE2R2, UBE2W, UBR2, UBR3, UBR5, UBXN2B, UBXN4, UBXN7, UGCG, UGP2, UGT2B10, UNC5A, UPP1, USB1, USP15, USP32, USP33, USP38, USP6NL, USP9X, VAMP3, VAPA, VAV3, VBP1,
VCPIP1, VCPKMT, VDAC2, VMP1, VNN1, VNN2, VPS13B, VPS29, VPS35, VPS37A, VPS9D1, WAC, WASF1, WASHC4, WDFY3, WDR26, WDR47, WTAP, XPO6, XRCC4, XRCC5, XRN1, YIPF1, YIPF4, YME1L1,
YPEL5, YTHDF3, ZBED11, ZBED6, ZC3H7A, ZDHHC17, ZDHHC20, ZFAND5, ZFAND6, ZFC3H1, ZFP36, ZFX, ZFYVE16, ZKSCAN7, ZMPSTE24, ZMYM5, ZNF106, ZNF148, ZNF267, ZNF281, ZNF319, ZNF396, ZNF425, ZNF438, ZNF486,
ZNF608, ZNF638, ZSWIM6

Down-regulated or lower (1022):
FARS2, ZNF671, MATK, ENPP5, SH3PXD2A, ZNF750, PTCH1, CUL7, LPXN, CD160, PPP1R13B, TDP1, ZNF80, GPR153, ULBP2, ACSS1, BTBD18, ADA, YPEL1, SMAD7, MMAB, GLOD4, RUVBL1, C12orf75, ARMC5,
NBPF11, DCTD, MED15, ALDH18A1, RASSF1, SPNS1, SKAP1, B3GNT4, B9D1, TFAP2E, GKN1, CLIC5, BMPR1A, C3orf18, WFS1, NCAPH2, RNF125, SEMA4F, POGLUT3, MTHFSD, GZMM, MRPL55, SFXN3, MYCL, ZNF345,
THEM6, TSHZ1, NTN4, SPRN, LYAR, TESK1, DTHD1, GPR55, GZMB, NRROS, EDARADD, DENND2D, AKR7A3, RRP1B, RAB11FIP5, ZNF875, NEMP1, ZNF528, TRMT44, INPP5E, PRR5L, CDIP1, HLA-DRB1, NR1D1, DOK2,
CYB561D2, FAM117B, ENO2, WDR18, MVK, SNRPA, CADPS, CTSW, DMAC2L, SLC25A45, INTS14, EMC1, ABCB8, DNAAF5, HMOX2, PHLDB2, HRAS, MCHR1, RBM14-RBM4, NCKIPSD, IFT43, AHDC1, NOD1, CELSR1, BCAT2,
MPP3, CD99, MAP4, CRTC1, SCLY, ACKR3, ZNF212, FYN, CCDC180, ANKS6, HOXA1, SYTL2, ZNF287, NOL9, ZDHHC24, CELSR2, MIS18A, PAXX, MOV10, CLIC3, SBK1, ZNF827, C1orf216, ZNF512, URGCP,
TMEM143, ADHFE1, SLAMF7, VASH1, MSANTD2, MTSS1, PYGB, PSMG4, ELAVL1, CCL3, DHRS4, IKZF3, PPM1G, TMOD4, CRYL1, SGSM1, HLA-DPA1, GGA1, SEMA4G, SMARCA4, PDGFD, TDRKH, BRD9, METRN, RTL6,
ISG20, GLYATL2, PAFAH2, RPL39L, EFNB1, PRKCQ, MYO3B, MAPKBP1, DNAJC30, SH3D19, ZBED4, LYPD2, SFMBT1, OSBPL5, CD247, ABHD15, RORC, ZNF526, IFT38, CDC25B, SEPTIN6, RTN1, BCAS4, INTS11, KRTAP5-1,
CYB561, NCAM1, DRG2, MAP3K9, PCSK4, CRYBG2, SLC2A8, ERG28, GOSR2, AARS2, MON1A, PEA15, NUP210, SPON2, ITFG2, ZNF764, ZDHHC14, TANK, PLEKHF1, COQ4, BCL9L, HMGN4, OGG1, CIMAP2, ZNF395,
IL12RB2, SUN1, FBXL6, LRIG1, DNPEP, PCYT2, DHPS, SHPK, PARP2, SORBS3, SPTAN1, PDZRN3, KCTD7, NPIPB3, CEMIP, SYCE1L, NUDT7, SMYD4, ZNF500, ZAP70, PPP1R16B, HOXB4, FXYD5, BLACAT1, NOM1,
LY6E, SYSRN, HERC6, LIPE, CDKN1C, FPGS, TMTC4, DDX47, IFFO2, DLG5, UPK3A, ZFP36L2, BCR, APEH, PRKRA, MAP2K5, CYB5B, ARMC6, ITGB7, PCCA, PLCB1, MDC1, L3MBTL2, OSGIN1, CCDC92,
SOCS4, MCRIP2, SPDYE12, SARM1, TMEM35B, TP53BP1, PTGDS, UCP3, UBAP1L, IL21R, ZNF365, NAT8, UQCC1, GRK5, ABHD17A, ADAMTS10, ACSL5, MYBL1, BTN3A2, SERPINF1, ZSCAN2, ADAM23, GSDME, PLXNA3, XYLT1,
LGR6, MADD, CEP164, ZBTB4, ABCB1, ZDHHC8, PRKCH, EOMES, PEX14, ENHO, FYRD1, MYOM2, SMG9, SH2D1A, UST, ZNF619, ABCA3, MEAF6, DDX56, CD2, CXCR6, TEX52, AGPAT4, SYNGAP1, CIITA,
KCTD10, DHX58, POFUT2, PCYOX1L, CLCF1, PCSK7, UTP14A, ENGASE, SIVA1, TSPAN4, ABLIM2, UBTF, HSD17B8, TIMM29, PHF14, ZNF385B, CD1C, SARDH, NAT9, TBC1D10C, SMARCAL1, LZTR1, SLAMF8, TEF, CDPF1,
EMC10, GAB4, SLC45A1, ZNF575, CAPN15, PDZD4, AUTS2, DUSP2, EHHADH, OTUD7A, B3GAT1, LBHD1, ZNF469, TPPP3, TRIM68, GZMA, HEATR9, PRSS2, LRRC14, MRPS11, ZDHHC11B, ABHD12, PARS2, CROCC2, SPDYE21,
ZNF579, FMNL3, TMEM175, EPHA4, DAZAP1, MEGF10, TMEM63A, EFCAB10, NXPE2, ALDH3A2, SENP3, NUP93, RAD52, TMEM229B, TUBGCP6, ADGRL1, ZNF77, ADCY7, NOC2L, CDC50B, COPS7B, CDK10, HLCS, EVA1C, MYO1G,
RSAD1, TRMT2B, TGFBI, MUC12, IL32, XPNPEP1, CLN6, EHMT2, ADAMTS1, ANXA2R, ARL4C, RAPH1, ZMYM3, FGFBP3, RASA3, PIEZO1, CREB3L4, SPDYE3, FBXO31, KIAA1671, CD244, CAPN10, CCDC88C, ASB2, CD81,
ATG16L1, COL6A2, AIFM3, ZNF304, ZNF256, FTCDNL1, SGCD, TMED3, RABEP2, ZMAT4, TRIM65, PCDHGA11, PZP, OTUB2, LRP1B, GEMIN8, DIS3L, CCL5, CAMTA1, TTYH2, NKG7, ZBTB24, C1orf35, ZNF792, SYNGR1,
CCR5, MYRF, LTBP4, STK39, A2M, MEX3C, PVRIG, CROCC, STK25, NUTM2G, FANCG, S1PR5, TRIM11, METTL16, IVD, MVD, CHST12, ANKMY1, TUBB2A, PRSS23, BRD1, TMC6, GPR68, ZBTB3, POLD2,
AKR1B1, PDCD7, GRIN2C, APOBEC3F, DRC9, SLC1A7, SSBP4, DFFA, UBE2D4, FIZ1, NPTXR, FAM186B, RFTN1, PACS2, GDAP1L1, TRIM28, MEN1, CD101, ARHGEF18, TMEM201, CEP78, PGAP3, PRKACG, THBS2, SLC29A3,
TENM4, ZBTB32, POLGARF, ATAD3B, PUF60, ZNF296, NAALADL1, PAQR8, LCNL1, PRRC2B, CABIN1, DDX24, LYNX1, SP8, C4orf50, ITPR3, GPR15, IL12RB1, AKR7A2, CACTIN, KCNK6, SAMD3, JRK, CARNS1, IL2RB,
ULK2, ZSCAN25, CXCR3, SEZ6L, NLRC3, ADPRS, SYMPK, ZNF251, WDR46, FOXK1, ROBO3, RCC1L, ECI2, PLA2G6, SOX10, MAN1B1, AIRE, CD74, FRMPD3, CHD3, SPOCK3, MAPRE2, PLCD1, RARG, FBXO21,
NIPA1, MRPL38, GZMH, REX1BD, C1orf174, EIF4E2, ACOD1, CCDC136, ZNF417, RPGRIP1, COLQ, ZNF419, ITPKB, CFAP410, LAX1, MAP4K1, OXCT1, KIF21A, EOLA2, EDC3, EXOSC6, COA4, SIGIRR, RASSF7, LUZP1,
ELP3, SEPTIN8, QDPR, ZNF202, SHF, LMF1, ACAD9, ZNF335, MAPK12, RABL2B, KMT2A, CCDC89, SLC25A37, MUTYH, SPRYD4, TPM2, FHIP2B, NFATC2IP, LLGL2, PPFIA3, FAM167B, TRIM35, TRIM26, DHRS3, KLHL26,
TOB2, C19orf84, URM1, LAS1L, PIRT, TIPE1, AHNAK, PLA2G7, PPM1K, CISD3, JAKMIP1, NOXA1, GNLY, NUDCD3, AP5S1, MICALL1, SLC38A12, HLA-DRB3, CLCC1, ANGEL1, EIF2B2, ARHGEF10L, SLFNL1, CLEC2D, WNT7A,
HADH, MRPL49, EPHA2, OAS2, NMUR1, KCTD15, LETM1, RPAIN, HDAC9, RAB11FIP3, SPG7, TBC1D10A, MORN1, PPP2R2B, RNF43, SH2D1B, TRAF5, CXXC1, HVCN1, LZTS2, RORA, CTSF, TJAP1, OR1L3, GFER,
CX3CR1, PCDH12, CHGA, NR1D2, COL26A1, KRTAP5-11, HARS1, ZXDA, USP36, PRKRIP1, SLC25A4, NNAT, SOX13, NDUFV3, TSPOAP1, CCDC184, PYHIN1, CORO1B, LSM4, ZNF71, PPIP5K1, TSPAN32, CLDN20, TRAF1, LPIN1,
HEG1, CYB561D1, CLEC10A, CUL9, TSPEAR, CCDC183, CCL14, ANKRD16, PIGT, SCRIB, ZBTB45, SIDT1, XRCC3, SEPTIN9, MGMT, ARL17B, TMEM120B, BLOC1S3, CEP72, HIC1, XYLT2, RCN1, RAG1, ARHGEF9, ST6GAL1,
DUOX1, IL18BP, SMPD4, BIN1, ZXDB, TNFSF12, PDZD2, WDR54, DEPDC5, KDM2B, MRPL9, ZNF532, ZNF331, TSTD2, DAGLA, ZFP41, EXOSC7, PPP5C, FCGBP, KIFC2, PIDD1, NHSL3, FCER1A, C10orf90, CACNB1,
SERPINB9, TMSB4Y, ZNF76, SPINDOC, E4F1, AMDHD2, MTA2, EVC2, KLRG1, HGH1, ZNF17, CACNA2D2, PKN3, IFFO1, P2RY8, MPRIP, DNAH1, DGKK, OLFM1, SASH1, AMOT, CD4, GDF10, TRMT2A, SHD,
GGACT, SLC4A3, SMAD3, CLSTN1, SNTA1, TOP3B, MTMR9, INO80E, DUSP7, CLDND2, PPP1R37, CYP2U1, TLE2, CTBP1, HIVEP3, ARK2C, LLGL1, SCARA5, GARNL3, FAHD2A, ST3GAL5, C2CD2L, ECHDC2, ID2, LDAH,
TCERG1, DIS3L2, PEDS1, DENND6B, PBX4, DELE1, PLAAT4, TPPP, USPL1, APOBEC3G, AJM1, ACOT2, FGFRL1, PPP2R1A, KLRD1, COQ10A, SLC41A3, GML, CHLSN, TMEM86A, SLAMF6, JADE2, PHF19, GPR20, MTERF2,
FABP3, TGFBR3, LMBR1, TNFRSF4, BTBD6, HHAT, ZBTB39, TMEM9, DNAAF10, PHACTR4, MLYCD, CFAP298-TCP10L, PIGL, FIBCD1, ZC3H12D, TECR, IL10RA, PLEKHG4, ATP13A2, ZBTB40, PPIH, PYCR3, ZNF225, P4HTM, TRIM56,
KCNH1, GLB1L2, ZNF574, MED29, UBE2Z, PPIL2, PLEKHG2, FAM78A, PPAN-P2RY11, LENG8, PHEX, ADAMTS5, ZFYVE28, HAS3, SLC12A4, TMEM223, CUX2, KRABD3, FCRL6, CEP89, ADAM12, NFATC2, SNED1, ZNF324B, ESRP2,
ACOT4, AK8, LRRC45, CDK20, ANKEF1, SPRED3, DDX51, NTN1, EBF4, GPR152, RNF4, CARD11, ARHGEF16, CD6, JAKMIP2, CEP250, ZFP64, EVL, TBX21, ARRB1, FASLG, ADRB2, GATA3, SMG6, NXPH3,
MIB2, MEIS2, RAB40B, LIMD1, SLC12A5, ADGRG1, AXIN1, NPIPB11, RDM1, HSD17B4, KRT5, CTPS1, THAP4, ITPRIPL1, PITRM1, MRPL46, ANKRD54, COL13A1, PID1, DIABLO, SLC25A1, FBXO41, PTGES2, SLC22A3, PCBP4,
MPZ, ADAMTSL1, EXD3, BMP8A, AURKAIP1, AGAP1, DNAJC11, BRF1, PAPPA, MAPKAPK5, BTN3A3, ZNF703, ZNF266, SLC27A4, PNMA3, MRM3, MYOZ1, SEPTIN1, CD320, PRDM15, ADGRB2, POLA2, ESYT1, PRMT7, COMMD1,
FGFBP2, SUPV3L1, ACACB, FIGNL2, RABL2A, MFNG, PRDM11, ZFPM1, TIFAB, KLRK1, ANO8, POMGNT1, NAAA, SLC37A4, PXMP4, AGFG2, CLMB, TRIT1, TMEM109, APOBEC3D, FANCC, VTA1, CCDC102A, ZNF831, USP28,
TSEN54, CCL28, MTA3, THOC3, PKD1, FXYD2, SYT15B, PTPDC1, PWP2, CNTNAP1, GNAO1, DEGS2, SP140, TRIM17, SLC5A2, EXOSC10, EXOSC2, KLHDC4, SH2D2A, NOL6, CHD6, CROT, CDK4, ANKS3, ZNF134,
ABCC1, RFX5, ZNF707, NEURL1, SGSM2, MCPH1, TP53I13, DGKZ, RRP8, VAMP2, RNF121, RUNX3, PPP1R9B, HAUS5, FAM131B, BAHD1, FAM53B, RTP4, LYZL6, CCL4, ANO9, MTUS2, TTC16, HLA-DMA, MECR,
FMC1-LUC7L2, TBC1D22A, TEX264, ADGRG5, SCML4, ZNF385A, ABI3, TMEM8B, C1orf21, HLA-DRA, SLC4A4, ARVCF, TRANK1, DNAJC21, TCOF1, RHOF, MAGED4, PHF1, SOX12, PTGER4, SPATA20, TPRG1, SERPIND1, LIM2, KLRF1,
BCL7C, CAMK2D, ETV7, DNAJA3, NSMCE3, ELP6, TTC22, PTPRCAP, WDR86, MESD, NUDT16L1, MZF1, EP400, NAXE, PLEKHO1, DDX27, NSMF, CD70, PEX26, CUTA, CPLANE2, DET1

Study: GSE196117
